Set: CPC019 A549 24H-BRD-K07452532-10.0
Species: Homo sapiens
Database: Enrichr library LINCS L1000 Chem Pert
Set type: genes differentially expressed after treatment with a drug or compound
Resource: https://clue.io/

Up-regulated or higher (60):
ABI2, ABR, ALDH7A1, ANKRD12, APMAP, ARHGEF18, ATF5, ATXN10, BMAL1, BRD3OS, BTF3P11, C2CD2, CACNB2, CCND2, CDC14A, CDH3, CNOT4, COPS7B, COPS8, CYP4A11, DNAJC6, EN1, ETF1, GNAT1, HUNK,
HUS1, IDH3A, IFI44L, IL22RA1, IL6ST, IMPDH1, INPP1, KLHL9, LDAH, LMX1B, LPCAT4, MBTPS1, MSX1, NEU2, NOC2L, NR2E3, NR4A3, NRTN, OPRM1, OR1D2, P2RY2, PGM1, PHKA1, PREPL, PRPF4,
PTGDR, PVALB, PVR, RPAP1, SLC26A1, SYNRG, TAX1BP1, TCF12, TCF21, UBR7

Down-regulated or lower (26):
ADCK2 AKR1C1 APEH ARID1A ATP6V0E2 ATXN7L1 BAZ2A C1orf56 CACNA1I CAPN3 CBL CD47 CDC42BPA CDH17 CTTN DENR DMAC2L DPM2 EEF1D GNB1L GP9 HSPA1A HTATSF1 IL13RA1 MIR9-1HG
NOP14-AS1
